Organism: Homo sapiens
Source: Harmonizome dataset Tahoe Therapeutics Tahoe 100M Perturbation Atlas
Set type: drug perturbation
Association: gene-drug perturbation associations by differential expression of gene following drug perturbation
Measurement: gene expression by RNA-seq

Increased expression (100):
SOD2, IGFN1, NAMPT, GBE1, COL6A3, DST, FNDC3B, CADM1, STAT1, FRMD4A, ZNF292, FN1, VCAN, MYH9, NAV2, KCNMA1, ITGB1, IFIT2, FAM20C, CDH13, AGAP1, ARF4, SDK1, TENT5A, TNS3,
RNF213, FLNA, XRN1, PRELID2, PARP14, ABCA1, MX1, MMP12, AFDN, PDE10A, EXT1, MYOF, USP9X, CEP250, GRIN2A, PLEC, HELZ, SMYD3, EEF1A1, COL5A1, EIF2AK2, MACF1, UTRN, TM9SF3, DYNC1H1,
PLOD2, CCBE1, IFIT3, NEK6, BBX, SYNCRIP, XPO1, ICAM1, MAP4K4, TGFBR1, UBE2O, ASAP1, IGF2R, BNC2, DIAPH2, COL7A1, PHF21A, HBP1, MLPH, NBAS, ZMYND8, PTPN14, ZNF654, SPSB1, PACSIN2,
TXNIP, DIAPH3, CLIC4, HSPA5, MARCHF6, CANX, MXI1, RAD51B, SPOCK1, AHNAK, AUTS2, KCNIP4, AFAP1, PFKFB3, CALU, IFIT1, SLC16A3, MYO1B, RUNX1, ATP13A3, ANKS1B, GNAI3, EPB41L2, CHD6, KDM6A

Decreased expression (100):
- VIM (vimentin)
- GAPDH (glyceraldehyde-3-phosphate dehydrogenase)
- TMSB10 (thymosin beta 10)
- FTL (ferritin light chain)
- RPS6 (ribosomal protein S6)
- MT2A (metallothionein 2A)
- HLA-B (major histocompatibility complex, class I, B)
- RPS12 (ribosomal protein S12)
- CD44 (CD44 molecule (IN blood group))
- TPT1 (tumor protein, translationally-controlled 1)
- RPS3 (ribosomal protein S3)
- RPLP2 (ribosomal protein lateral stalk subunit P2)
- RPS8 (ribosomal protein S8)
- MARCKS (myristoylated alanine rich protein kinase C substrate)
- DCBLD2 (discoidin, CUB and LCCL domain containing 2)
- RPL37A (ribosomal protein L37a)
- SLC38A2 (solute carrier family 38 member 2)
- RPL35A (ribosomal protein L35a)
- RPL23 (ribosomal protein L23)
- AKAP12 (A-kinase anchoring protein 12)
- B2M (beta-2-microglobulin)
- EIF1 (eukaryotic translation initiation factor 1)
- RPS24 (ribosomal protein S24)
- HDAC9 (histone deacetylase 9)
- RPL19 (ribosomal protein L19)
- PTMA (prothymosin alpha)
- SPARC (secreted protein acidic and cysteine rich)
- RPS13 (ribosomal protein S13)
- RPL9 (ribosomal protein L9)
- RPL36A (ribosomal protein L36a)
- VCL (vinculin)
- RPL31 (ribosomal protein L31)
- RPLP1 (ribosomal protein lateral stalk subunit P1)
- RPL26 (ribosomal protein L26)
- RPL12 (ribosomal protein L12)
- RPS19 (ribosomal protein S19)
- PALLD (palladin, cytoskeletal associated protein)
- RPS14 (ribosomal protein S14)
- NAP1L1 (nucleosome assembly protein 1 like 1)
- RPL5 (ribosomal protein L5)
- IER3 (immediate early response 3)
- RPS27A (ribosomal protein S27a)
- VMP1 (vacuole membrane protein 1)
- RPS23 (ribosomal protein S23)
- RPS16 (ribosomal protein S16)
- EGR1 (early growth response 1)
- RPL35 (ribosomal protein L35)
- PHLDB2 (pleckstrin homology like domain family B member 2)
- RPL36 (ribosomal protein L36)
- RPL32 (ribosomal protein L32)
- KYNU (kynureninase)
- HMGA2 (high mobility group AT-hook 2)
- IFITM3 (interferon induced transmembrane protein 3)
- S100A9 (S100 calcium binding protein A9)
- RPL7A (ribosomal protein L7a)
- RPS25 (ribosomal protein S25)
- RACK1 (receptor for activated C kinase 1)
- BTG1 (BTG anti-proliferation factor 1)
- ERC2 (ELKS/RAB6-interacting/CAST family member 2)
- RPS21 (ribosomal protein S21)
- FLNB (filamin B)
- ATP2B1 (ATPase plasma membrane Ca2+ transporting 1)
- RPLP0 (ribosomal protein lateral stalk subunit P0)
- STC1 (stanniocalcin 1)
- RPS2 (ribosomal protein S2)
- RPS10 (ribosomal protein S10)
- HERC4 (HECT and RLD domain containing E3 ubiquitin protein ligase 4)
- RPS17 (ribosomal protein S17)
- NABP1 (nucleic acid binding protein 1)
- RPL11 (ribosomal protein L11)
- HLA-A (major histocompatibility complex, class I, A)
- RPL28 (ribosomal protein L28)
- RPL7 (ribosomal protein L7)
- IGFBP7 (insulin like growth factor binding protein 7)
- HIVEP2 (HIVEP zinc finger 2)
- RPL17-C18orf32 (RPL17-C18orf32 readthrough)
- RPS5 (ribosomal protein S5)
- ZSWIM6 (zinc finger SWIM-type containing 6)
- RAB7A (RAB7A, member RAS oncogene family)
- RND3 (Rho family GTPase 3)
- HSP90AA1 (heat shock protein 90 alpha family class A member 1)
- IGFBP3 (insulin like growth factor binding protein 3)
- NPM1 (nucleophosmin 1)
- LOX (lysyl oxidase)
- NR3C1 (nuclear receptor subfamily 3 group C member 1)
- WSB1 (WD repeat and SOCS box containing 1)
- RPL27A (ribosomal protein L27a)
- SLC38A1 (solute carrier family 38 member 1)
- SRSF11 (serine and arginine rich splicing factor 11)
- RPL21 (ribosomal protein L21)
- RPL15 (ribosomal protein L15)
- TBCA (tubulin folding cofactor A)
- PABPC1 (poly(A) binding protein cytoplasmic 1)
- SLC25A5 (solute carrier family 25 member 5)
- MBNL1 (muscleblind like splicing regulator 1)
- MAP1B (microtubule associated protein 1B)
- ASTN2 (astrotactin 2)
- RPL18 (ribosomal protein L18)
- KTN1 (kinectin 1)
- UQCRB (ubiquinol-cytochrome c reductase binding protein)

Gene set: Nevirapine_SNU-423
Nevirapine perturbation in SNU-423 cell line (Tahoe Therapeutics)
